Organism: Homo sapiens
Source: Enrichr library RummaGEO DrugPerturbations 2025
Set type: genes differentially expressed after treatment with a drug or compound
Resource: https://rummageo.com/

Up-regulated or higher (1296):
ABCA7, ABHD4, ABHD8, ABTB1, ACADVL, ACAP2, ACD, ACER3, ACSF2, ACSS2, ACTR1A, ACVR1, ADAM17, ADAM28, ADAMTS13, ADAMTS5, ADAMTSL4, ADARB1, ADCY7, ADD1, ADGRE1, ADGRE5, ADIPOR1, ADPRHL1, ADRB1,
AFF4, AGBL2, AGFG2, AGO4, AGPAT1, AHDC1, AHRR, AIM2, AKIRIN2, AKNA, ALAS1, ALDH1A2, ALDOC, ALKBH6, AMIGO3, AMPD2, AMY2B, ANKRD13D, ANKRD6, ANPEP, ANXA1, ANXA2, ANXA4, ANXA5, ANXA6,
AP1G2, AP1S2, AP2S1, APBB1, APBB3, APOBEC3B, APOBEC3G, APOBR, APOC2, APOE, APOL1, AQP9, ARAP1, ARF4, ARHGAP18, ARHGAP9, ARHGDIA, ARHGDIB, ARHGEF1, ARHGEF3, ARID3B, ARID5A, ARID5B, ARL6IP5, ARL8A,
ARLN, ARPC1A, ARPC2, ARPC5, ARRB2, ARRDC3, ARRDC4, ASAH1, ATF3, ATG14, ATG16L2, ATG2A, ATN1, ATOSB, ATP11A, ATP5MJ, ATP5PF, ATP6AP1, ATP6V0A1, ATP6V0C, ATP6V0D1, ATP6V1A, ATP6V1B2, ATP6V1C1, ATP6V1D,
ATP6V1E1, ATP6V1F, ATP6V1G1, ATRN, AURKC, B2M, B3GALT4, B3GNT5, B3GNT9, B4GALT1, BABAM1, BBLN, BCL11B, BCL2A1, BCL2L12, BCL3, BCL6, BCL9L, BEST1, BHLHE40, BIN2, BLCAP, BLOC1S1, BLOC1S2, BLVRB,
BMF, BNIP2, BNIP3, BNIP3L, BROX, BRSK1, BSG, BTG1, BTG2, C11orf71, C19orf38, C1D, C1orf116, C1orf162, C1RL, C3AR1, C3orf62, C5AR1, C9orf72, CA2, CA5B, CACNA2D4, CACUL1, CALCOCO1, CALHM2,
CALM1, CAMTA2, CAP1, CAPNS1, CARD19, CASP4, CASP8, CASTOR2, CC2D1B, CCDC159, CCDC28A, CCDC28B, CCDC88B, CCL2, CCL3, CCL3L1, CCL5, CCM2, CCND3, CCNI, CCNL1, CCNL2, CCR1, CD109, CD163,
CD164, CD180, CD300A, CD300C, CD36, CD37, CD48, CD53, CD55, CD63, CD68, CD69, CD70, CD82, CD83, CD86, CD9, CD99, CDC42EP3, CDC50A, CDIPT, CDK5, CDK5RAP3, CDKN2D, CDPF1,
CEACAM1, CENATAC, CERCAM, CERS4, CES1, CFL2, CFP, CHFR, CHI3L1, CHMP1B, CHMP2A, CHORDC1, CHPF2, CHST14, CIC, CIROZ, CIRSR, CISD2, CISH, CLCF1, CLDN15, CLIC1, CLIP1, CLIP3, CLK3,
CLSTN3, CMPK1, CNPY3, COL7A1, COLEC11, COLEC12, COMMD6, CORO1A, COTL1, COX7A2L, CPEB4, CPNE3, CPT1C, CR1, CREB3L1, CREB3L4, CREG1, CRK, CRTC1, CRTC2, CRTC3, CSF1, CSF3R, CSNK2B, CSRNP1,
CST7, CSTA, CTBS, CTDNEP1, CTNNB1, CTSA, CTSB, CTSD, CTSH, CTSK, CTSL, CTSS, CTSZ, CUEDC1, CX3CR1, CXCL1, CXCL2, CXCL8, CXCR4, CXXC1, CXXC5, CYBB, CYBC1, CYP1B1, CYRIB,
CYTH1, CYTH4, CYTIP, DAPK1, DAPP1, DAZAP2, DAZL, DBI, DBNL, DCTN2, DCUN1D2, DDA1, DDB2, DDOST, DDX5, DEGS2, DENND1C, DENND4B, DENND4C, DENND5A, DERL2, DGKZ, DHRS9, DLC1, DLG5,
DNAJB2, DNAJC4, DNASE1L1, DNASE2, DPEP2, DPEP3, DRAM1, DTX3, DUSP10, DUSP12, DUSP5, DYSF, E2F2, ECM1, EEPD1, EFCAB12, EFEMP2, EFHD2, EGFL7, EGR1, EHBP1L1, EIF1, EIF3F, EIF3K, EIF4A3,
ELF3, ELF4, EMP1, ENO2, ENO3, ENPP2, ENY2, EPDR1, EPHB3, EREG, ERG28, ERGIC3, ERO1A, ERP44, ETFB, ETS1, EVI2A, EVI2B, EXD1, F11R, FABP4, FAM110A, FAM114A1, FAM117A, FAM13A,
FAM174A, FAM234A, FAM43A, FASN, FBXL13, FBXL5, FBXW2, FCAR, FCER1G, FCGR1A, FCGR2B, FCGR2C, FCGRT, FCHSD1, FERMT3, FES, FGD3, FGFR1OP2, FGR, FIBP, FILIP1L, FIS1, FKBP11, FKBP1A, FLRT2,
FLT1, FLYWCH1, FMNL1, FMR1, FN1, FNIP1, FOSB, FOSL1, FOSL2, FPR1, FRMD8, FTL, FUCA1, FUCA2, FURIN, FXYD5, GAA, GABARAP, GABARAPL1, GABRR2, GADD45A, GADD45B, GALC, GALNT2, GAPDH,
GARIN1A, GAS7, GATA2, GBA1, GBE1, GBP2, GCGR, GCNT1, GDI1, GGA3, GGT7, GIPR, GJB6, GLB1, GLIPR2, GLMP, GLTP, GMIP, GNAI2, GNAS, GNG10, GNG11, GNG5, GNPDA1, GNPTG,
GNS, GOLGA2, GOLGA7, GPC1, GPCPD1, GPNMB, GPR108, GPR137, GPR137B, GPR160, GPR183, GPR35, GPR65, GPR84, GPRC5C, GPSM3, GPX3, GPX4, GRIN2C, GRINA, GRN, GSN, GUCD1, GUSB, H1-0,
H1-10, H1-2, H1-3, H2AC11, H2AC19, H2BC12, H2BC21, H3-3B, HAVCR2, HBEGF, HBP1, HCAR3, HCK, HCLS1, HCST, HEXA, HEXB, HEXIM1, HIF1A, HIPK3, HLA-A, HLA-B, HLA-C, HLA-E, HLX,
HMGB2, HMOX1, HNRNPC, HOOK2, HOOK3, HOXA5, HOXA9, HPCAL1, HSD17B4, IAH1, ICAM1, ICAM3, ID2, IDH1, IDS, IER2, IER3, IFI16, IFI30, IFI6, IFIT2, IFIT3, IFNGR2, IFNLR1, IGBP1,
IKBKG, IL10RA, IL10RB, IL12RB1, IL17RA, IL1R1, IL1RN, IL21R, IL4I1, IL4R, IL6, INF2, INPPL1, INSIG1, IPCEF1, IQCN, IQSEC1, IRF1, IRF2, IRF7, IRF9, IRGQ, ISG15, ITGA5, ITGA7,
ITGAL, ITGAM, ITGAX, ITGB1, ITGB7, ITM2C, JAK3, JAML, JAZF1, JMJD6, JUND, KCNE1, KCNE3, KCNJ14, KCNK13, KCNK6, KCTD12, KCTD18, KDELR1, KDM6B, KIAA0513, KIF13A, KIF13B, KIFC3, KLF10,
KLF11, KLF13, KLF2, KLF4, KLF6, KLF9, KLHL24, KLHL30, KREMEN1, KRT80, KSR1, LAMC1, LAMP1, LAMTOR1, LAPTM4A, LAPTM5, LASP1, LCAT, LCN2, LCNL1, LDLR, LEPROTL1, LFNG, LGALS3, LGALS8,
LGALS9, LILRA2, LILRA6, LIMD2, LIMK1, LIMS1, LITAF, LLGL2, LMBR1, LMNA, LMO2, LMTK3, LOC102724428, LONP1, LPAR2, LPL, LPXN, LRP10, LRPAP1, LRRC25, LRRC8A, LY6G6C, LY86, LY96, LYN,
LZTS1, MAFB, MAFF, MAGED2, MAGEF1, MAN2B1, MAN2B2, MAP1LC3B, MAP2K1, MAP2K3, MAP3K12, MAP3K2, MAP3K3, MAP3K8, MAP4K1, MAP7D1, MAPK3, MARCHF2, MAST3, MBD6, MCEMP1, MCL1, MCOLN1, MCRIP1, MDM2,
MED29, MEF2A, MEFV, MEGF9, MEIS3, METRNL, METTL9, MFF, MGARP, MGAT4A, MGST3, MICAL2, MICB, MIDN, MINDY2, MKNK2, MKRN1, MMP14, MMP19, MMP2, MMP24, MMP24OS, MMP28, MNDA, MOB3A,
MOSPD3, MPC2, MPP7, MRNIP, MS4A14, MT1E, MT1X, MT2A, MTFR1L, MTHFR, MTMR11, MTSS1, MTX1, MVP, MX1, MXD1, MXD3, MXI1, MYD88, MYL6, MYL6B, MYLIP, MYO15B, MYO1E, MYO1F,
MYO1G, MYO9B, NAMPT, NAPSA, NAV1, NCAPG, NCEH1, NCF1, NCF2, NCF4, NDRG1, NDST1, NDUFA13, NDUFA2, NDUFB9, NDUFC1, NEDD9, NEU4, NFATC4, NFE2, NFIL3, NFKBIA, NFKBID, NFKBIZ, NHSL2,
NIBAN1, NIBAN2, NID1, NINJ1, NINJ2, NKG7, NLRC4, NLRP1, NLRP12, NOD2, NOMO2, NPC2, NPLOC4, NPTN, NQO1, NR1D1, NR1H2, NR4A1, NR4A2, NRBP1, NRGN, NRM, NT5E, NUCB1, NUDT22,
OAS3, OASL, OAZ2, OCRL, OGFRL1, OLR1, ORAI3, OS9, OST4, OSTF1, OSTM1, OTUD1, OXA1L, P2RX4, P2RY1, P4HA1, P4HB, PABPC1L, PADI2, PAPSS2, PAQR5, PARP9, PBXIP1, PDE1B, PDE4A,
PDE6G, PDIA3, PDK3, PDLIM2, PDLIM7, PDPK1, PDXK, PECAM1, PEDS1, PER1, PFDN5, PFKFB2, PFKFB3, PFKFB4, PFKP, PGAM4, PGAP1, PGAP2, PGK1, PGM1, PGPEP1, PHACTR3, PHF21A, PHGDH, PHLDA1,
PHTF1, PIGT, PIK3AP1, PIK3R5, PILRA, PIP4K2C, PIP4P2, PITPNC1, PITPNM1, PKD1L2, PKN1, PLA2G15, PLAUR, PLBD2, PLCB2, PLD3, PLEC, PLEKHA2, PLEKHA4, PLEKHB2, PLEKHG2, PLEKHM1, PLIN2, PLK3, PLOD1,
PLP2, PLPPR2, PLXDC2, PLXNB2, PMAIP1, PMP22, PNKD, PNPLA2, PNPLA8, PNRC1, POLD4, POLR1B, POLR1D, POLR1F, POMK, PPARD, PPARG, PPDPF, PPFIA4, PPIB, PPM1M, PPP1R13L, PPP1R15A, PPP1R15B, PPP1R18,
PPP1R2, PPP2R1B, PPP2R5A, PPP2R5C, PPT1, PRAM1, PRDX5, PREX1, PRICKLE3, PRKAG2, PRKCA, PRL, PRMT2, PRMT2IP, PRR14, PSD4, PSTPIP1, PTAFR, PTEN, PTGDS, PTGER4, PTGFRN, PTGS2, PTK2B, PTPN22,
PTPN6, PTPRC, PTPRE, PTPRU, PTX3, PXDN, PXMP2, QARS1, QPCT, QSOX1, RAB11FIP1, RAB12, RAB13, RAB17, RAB18, RAB1A, RAB24, RAB37, RAB3D, RAB4B, RAB6A, RAB8A, RABGEF1, RAC2, RALGAPA2,
RALGDS, RAP1A, RAP1B, RAP2B, RAP2C, RAPGEF1, RARA, RARG, RASAL3, RASGRP3, RASGRP4, RASSF3, RASSF4, RBM3, RBM38, REC8, RECK, RECQL, RELL1, RELT, RENBP, RERE, RETREG2, RFLNB, RGL2,
RGS1, RGS14, RGS18, RGS2, RHOA, RHOB, RHOC, RHOQ, RIN2, RIN3, RIPK1, RIPOR2, RIPOR3, RNASE2, RNASE3, RNASE6, RNASEH2A, RNASEK, RNASET2, RNF103, RNF103-CHMP3, RNF11, RNF130, RNF138, RNF139,
RNF149, RNF157, RNF166, RNF212B, RNF38, RNPEP, RPL11, RPL12, RPL14, RPL21, RPL23, RPL26, RPL3, RPL30, RPL32, RPL36A-HNRNPH2, RPL36AL, RPL41, RPL5, RPS11, RPS6, RPS6KA1, RPS7, RRAGD, RRAS,
RRM2B, RSRP1, RTF2, RTL8A, RTL8C, RTN4, RUBCN, RUNX1, S100A10, S100A11, S100A4, S100A6, S100A8, S100A9, S1PR1, SAMD4B, SAMSN1, SARAF, SASH1, SASH3, SAT2, SCAF1, SCAMP2, SCAMP4, SCAMP5,
SCGB1D1, SCPEP1, SDC4, SEC11A, SEC23B, SECISBP2L, SEMA4D, SEPTIN10, SERINC1, SERP1, SERPINB2, SERPINB9, SERPINI1, SERTAD1, SERTAD2, SESN1, SEZ6L2, SFTPA2, SFXN3, SGK1, SGMS1, SGSH, SH2D3C, SH3BGRL, SH3BGRL3,
SH3BP1, SH3BP2, SH3GL1, SH3TC1, SHCBP1, SHKBP1, SIGIRR, SIGLEC5, SIGLEC9, SIK2, SIPA1L1, SIRPA, SIRPB1, SKA1, SKAP2, SLAIN2, SLC10A3, SLC11A1, SLC16A5, SLC17A5, SLC20A1, SLC25A20, SLC25A23, SLC25A37, SLC25A40,
SLC25A44, SLC26A11, SLC2A1, SLC2A3, SLC2A6, SLC30A7, SLC35F6, SLC36A1, SLC37A2, SLC38A1, SLC41A3, SLC43A2, SLC44A2, SLC45A3, SLC50A1, SLC67A1, SLC6A6, SLC6A8, SLC71A1, SLC7A7, SLCO1B1, SLFN5, SLITRK4, SMARCD3, SMIM14,
SMIM29, SMIM3, SMIM44, SMOX, SNAI1, SNAPC2, SNF8, SNPH, SNRPN, SNX10, SNX12, SNX20, SNX3, SOCS3, SOWAHC, SP100, SPAG4, SPARC, SPCS1, SPI1, SPINT1, SPNS1, SPOPL, SPPL2A, SPRYD3,
SPTSSA, SQOR, SQSTM1, SRD5A1, SRGN, SRP14, SRP54, SRPRA, SRSF5, SRXN1, SSH3, SSR2, ST14, ST3GAL1, ST3GAL2, ST3GAL6, STAC3, STARD4, STAT2, STAT6, STK10, STK17B, STK4, STK40, STMP1,
STX10, STX11, STX4, STX6, STXBP2, STXBP5, STYXL1, SUCNR1, SULF2, SUSD1, SWT1, SYAP1, SYF2, SYNJ2, SYNPO, SYT17, SYTL1, SYVN1, TAF1L, TAF7, TAGAP, TAGLN2, TANK, TAPBP, TAS2R13,
TBC1D10C, TBC1D13, TBC1D17, TBC1D2, TBC1D25, TBC1D8, TCAIM, TCIRG1, TES, TESK1, TESK2, TFE3, TGFB1, TGFBR1, TGM2, THBS1, THBS3, THEMIS2, TICAM1, TIMP1, TIMP2, TIPARP, TIRAP, TLR1, TLR4,
TLR6, TLR8, TMBIM1, TMBIM6, TMEM11, TMEM127, TMEM150B, TMEM175, TMEM179B, TMEM205, TMEM229B, TMEM230, TMEM245, TMEM41B, TMEM59, TMEM63B, TMEM89, TMEM94, TMEM9B, TMSB10, TMT1A, TMTC1, TNF, TNFAIP2, TNFRSF10B,
TNFRSF14, TNFRSF1B, TNFSF10, TNFSF13, TNFSF14, TNFSF9, TNIP1, TNNI2, TNNT1, TNS1, TOB1, TOLLIP, TOM1, TOM1L2, TP53I11, TP53INP1, TP53INP2, TPGS2, TPM4, TPMT, TPRG1L, TPST1, TPT1, TRAF3IP3, TRAM2,
TRANK1, TRAPPC1, TRAPPC10, TREM1, TREML2, TREX1, TRIB1, TRIB2, TRIM8, TRIP10, TRIP4, TRPM4, TSC22D3, TSC22D4, TSLP, TSPAN14, TSPAN4, TSPYL2, TTLL3, TTYH3, TUBA1A, TUBB4A, TUBGCP2, TWF1, TXNIP,
TYROBP, UBA7, UBALD2, UBC, UBE2J1, UBE2V1, UBL4A, UBL7, UBXN1, UBXN6, UCP2, UFD1, ULK1, UPP1, USP3, VAMP3, VAT1, VCAN, VEGFA, VIM, VIPAS39, VMP1, VOPP1, VPS39, VPS72,
VSIG2, VSIG4, VSIR, VWA5A, WAS, WASHC2A, WASHC2C, WBP1L, WBP2, WDR26, WDR45B, WDR83OS, WDTC1, WIPI1, WSB2, WWP1, YAP1, YBX1, YPEL3, YPEL5, ZACN, ZBTB7A, ZBTB7B, ZC3H6, ZDHHC12,
ZDHHC13, ZDHHC2, ZDHHC24, ZER1, ZFAND3, ZFAND5, ZFP36, ZFP36L1, ZFYVE16, ZFYVE19, ZNF160, ZNF219, ZNF358, ZNF385A, ZNF395, ZNF513, ZNF517, ZNF652, ZNF865, ZSWIM8, ZYX

Down-regulated or lower (765):
SLC35F2, CENPF, WDR3, DYNLL1, DDX42, ABCB10, PSMC6, SMPD1, LARS2, KBTBD11, UBA1, NEK7, PPP6R3, NUP88, YWHAG, POGZ, DNAJB6, ZFC3H1, ADGRA3, ANTXR2, MUSK, ULBP3, TOP2B, SERPINA2, SUDS3,
ZNF780B, FBXO7, DCTD, UBE4A, CHST11, FIGN, SLMAP, IARS1, MSANTD4, SLC20A2, ST3GAL4, SRPK1, SLC39A14, GRSF1, CTR9, RBM12, PSAT1, IRX3, MEX3A, NMT1, PLCL2, EP400, EIF4A2, CBLL1, ZHX1,
MRS2, STOM, PPP1R3D, MED12, SKI, USP25, ANKS1A, ROCK2, ONECUT2, PHKA1, PRDX3, UAP1, HTATSF1, ANKRD27, BIRC5, DKC1, GTF3A, NCR3LG1, BDP1, POGK, SLC5A3, NME1, TNPO2, ZMYM4, SEPTIN11,
SACS, WDR77, OGT, EXOSC10, SUPV3L1, KDM7A, PSME3, TOPORS, TRRAP, TSPOAP1, TPP2, RANBP2, SLC1A4, SWAP70, C2CD5, GPD1L, SETD2, MIA3, RIOK1, SLC71A2, AHSA1, RRM2, GNL2, SOAT1, XPO5,
INPP5A, SMG1, FARP2, MCM7, MYO18A, SRCAP, GFOD1, SURF6, HSPH1, PHF5A, SZRD1, ADAR, KCNQ5, ZNF202, PGAP4, XPO1, HYOU1, SETD7, SRRM2, YLPM1, RIOX2, MFN2, KANK1, ATP8A2, BIRC6,
MAP4, SPTLC2, PPRC1, FAM199X, HERC2, SPTAN1, REV3L, CLIC4, IARS2, TASL, XPOT, SLC25A32, MKI67, TXNDC5, USP13, ZBTB26, TPM3, EIF2S3, PUM3, PALM2AKAP2, SPTBN1, MTHFD1, USP24, KPNB1, CNOT8,
SSB, CD44, NOM1, PPP1R14B, SPAG9, YWHAE, MTOR, SF3A1, KCTD3, KHDC4, WDR4, ZMPSTE24, HEMK2, HEATR1, DHX9, NARS1, LGR4, TMEM87A, EIF3B, NBPF19, UCK2, NSD3, ADSL, SFPQ, TWNK,
BLMH, TOP1MT, DNAJA3, R3HDM1, NUP93, SUMO2, GTF3C2, GGA2, TTR, RPL7L1, CHAF1A, DCAF12, UTP4, PRKDC, MIB1, SMC4, KIF5B, UPF1, SF3A3, CAMSAP2, TMEM43, AMOTL1, TOMM20, FAM20B, EDEM1,
HSP90AB1, SRRT, SLC7A1, OTULINL, XRCC6, IFT56, ESYT2, TRIM65, RAPGEF2, ASPNAT, KDM4A, CEBPZ, P2RY2, DNAJC7, MDN1, PDCD5, PSMA6, NOP56, WDR5, ILF3, ALYREF, UBA2, HLA-DRA, LRRC59, GPATCH4,
CCDC86, POLE, ATP2B1, CITED2, CCT6A, UBE2G2, CIITA, TARDBP, MACF1, TARS1, ARHGAP35, ANKLE1, UBAP2L, GPAM, CMSS1, CLTCL1, SSRP1, ZWILCH, ADCY1, QTRT2, CDK6, KNOP1, UTP6, CCT2, USP39,
GNL3, SLBP, JADE2, CENPE, MCM3, MLC1, BMS1, NOL11, SERBP1, MAP3K5, EZH2, MBTPS1, JRK, AK8, CSE1L, FAM120A, EIF4A1, PRPF38B, PITHD1, SRSF3, CDAN1, NUP133, PCNT, RHOXF2, DAND5,
PRPF8, UBA6, CHCHD4, RPUSD4, STAU1, SLC1A5, HNRNPM, LRIF1, EWSR1, RBM8A, BCAT1, PIP4K2B, HSPA9, IPO7, DCAF17, SDHC, CDK12, PKN2, ASS1, IFT57, TBC1D1, EIF3J, MTHFD1L, PDCD11, GRWD1,
MRPL19, AZIN1, ZNF322, SIPA1L2, NFYA, PRKCB, JADE3, SORL1, KDM1A, HNRNPA2B1, RCC1, NNT, BUB1, SEH1L, ZNF510, SEL1L, MYC, PTCD3, CCT4, ARHGAP17, SLC25A21, CHD8, DAZAP1, PDAP1, ERGIC1,
DPH2, ACOD1, ACACA, ZNF644, NEIL3, METTL13, PACRGL, TMPO, TCOF1, AGO2, CDC5L, TIFAB, CTPS1, CPSF2, UNC13B, UBB, SKA2, ZNF521, TTI1, GDE1, GFM1, MCM6, DGCR8, ZMYND19, RBM12B,
CLEC5A, KAT2A, ZKSCAN8, ANP32B, TASOR2, LOC102724560, MRPL3, TUBB, UCHL5, MYB, CCT3, TFDP1, ILF2, CPSF6, XPO6, RBM28, GRID1, LMNB2, ATIC, TAF5L, NUDT21, DCTPP1, TSR1, DYNC1I2, JADE1,
EYA3, ADCY9, FUBP1, ZNF780A, MYCBP2, DOCK1, AASDHPPT, CCNB1, LTAP1, DIS3L, STT3B, PIEZO2, NSD1, SURF4, IMMT, USP15, DDB1, LPCAT1, EDRF1, ZNF33B, MAPK14, GANAB, EIF3A, HADHA, POLG2,
IPO5, AFF3, TFRC, ANAPC1, ANO6, WDFY4, AK2, GLYAT, AGPS, DOCK8, DOCK2, CKS2, KIF14, ATP5F1A, CGGBP1, HNRNPA3, GAR1, DDX56, FLNB, WDR35, HMGN1, MAD2L1, GOLGA8N, DDX10, JPT2,
DNAJC5, PLCG1, NBPF1, PLEK, RAN, LARP1, NOTCH2, ALDH18A1, RFTN1, PUS7, CACYBP, FBXO45, MRPL1, MBD4, TCF7L1, CDK5RAP2, ZNF407, MAT2A, SLC25A13, TCERG1, TAF1, CHORDC1, CLSPN, ARHGEF6, HNRNPF,
VKORC1L1, DCAF13, ZNF146, PRNP, STT3A, SMG8, KPNA2, GIGYF2, CNOT6, RRM1, CNOT11, MEF2D, SERINC5, AMMECR1, PA2G4, POLR3G, IL31RA, ZNF331, MRPS25, NUP153, NUDT16, LRP8, CUL1, NPC1, PPIP5K2,
CAPRIN1, HSPD1, MGA, YARS1, NCOR1, HUWE1, PRRC2C, HNRNPAB, CDR2, DDI2, GCN1, NOL9, POLR1D, BLTP2, SMARCD1, COL23A1, CDCA7, SPART, LUZP1, ARID1A, POLR1B, ATP1A4, ADAT1, EIF3C, SLC1A3,
MLEC, PSIP1, UHRF1, THUMPD3, MS4A3, NOC2L, MPO, HMGB3, SUPT16H, SNRNP200, PDHA1, SLC16A1, AKAP1, TUBGCP4, CHSY1, CD163L1, UQCRC2, STX3, ZNF304, DHCR24, RBMX, REXO4, BLTP3A, CAND1, SCLY,
SCAF4, ACLY, HEATR3, ECPAS, ZBTB2, ABCE1, CLASP2, CCDC47, RUVBL1, PPM1F, PBX3, SLC41A1, RCC2, ANKRD33B, USP7, DDX18, CPM, GTF3C1, POLE3, B3GALNT2, ABCC4, ZBTB40, DCAF7, CSTF3, LDLR,
PRRC2A, YME1L1, ELAC2, NEK1, TMEM185B, SYNM, DTL, TFB1M, ASXL1, CKAP5, PRR11, ATP2B4, SORD, PABPC4, ATAD2, EIF1AX, HNRNPDL, ZFR, GLYR1, NLN, HACD3, MRPS27, SNRNP40, INAVA, GPN1,
APEX1, MCM4, FKBP4, NUP98, HIPK2, ARF6, BEX2, SYNCRIP, UBR7, NEU3, ACY1, PCDHB11, ZNF609, SMC1A, DIDO1, WDHD1, LARS1, FARSB, MAP3K4, UBR4, GFI1, EPRS1, METAP1, SRP72, GATC,
BRI3BP, G3BP1, GRPEL2, IRF8, TRIM44, TUBE1, CCR2, ZBTB9, STIP1, ZNF664, ZNF618, UTP20, CBX1, AMER1, URB1, SLC6A4, SLCO4A1, PLAA, PRPS1L1, SATB1, EDEM3, PMS1, CHCHD7, HERC1, EIF2B5,
HNRNPC, MAP4K4, SRSF1, SPIRE1, PTPN11, LYAR, PPP1R9B, NAT10, TRIM27, SMARCC1, HNRNPU, ATP5PB, POLR1E, C8orf33, PRRC2B, HSPA4L, UNC5C, KDM3B, GART, SF3B1, EARS2, NOL6, PNRC2, CHD1L, TMED3,
ERBIN, SRP68, ELP2, JARID2, TRAP1, CFAP97, OTULIN, KMT2D, NSD2, NDC1, HNRNPK, DNAJC6, B4GALT5, TTLL4, KLHL18, SAAL1, DNAJA1, NOP9, NUP188, IRAG2, WNK1, POLR1A, THRAP3, MSH6, ANKRD52,
ZNF37A, SHANK1, COPB2, COPS3, MRC2, BCL2, CHD7, POLA1, SENP1, DZIP1, PPP1R8, CCT7, KDM5B, ZBTB44, HNRNPR, MARS1, GLO1, CNOT12, ATAD3A, PES1, MTDH, TCP1, TYSND1, PBK, LAMP5,
MYBBP1A, IGF2BP2, SEC14L3, NUP43, NOL10, RRP1B, ATP5F1B, RIOX1, TYMS, CHD4, ISOC1, NOLC1, UBA5, SLC7A5, S1PR3, ZFTA, CERS6, MPZL1, HS3ST3B1, SET, NDUFS1, CCT5, RAP1GDS1, QSER1, COPG1,
EIF4G3, GATD1, UTP18, AHCTF1, DIP2B, FUS, SCD, FBXO5, PAICS, CDC42BPB, SLC35B4, NPEPPS, SLC40A1, GPT2, NCAPD3, TBC1D4, RNF168, NEK9, RABEPK, UBE3A, UTP14A, HRH2, ENTR1, PTDSS1, TOMM70,
PARP1, SFXN4, ENTPD1, BZW2, NUDT3, ZNF507, DNMT1, CPT1A, ANP32A, VARS1, UTP25, LAS1L, LRPPRC, BUB3, LRP5

Gene set: GSE199204,GSE211619 4 V 7 GLUTAMINE HUMAN
Study: GSE199204, GSE211619
